# BG-1014

Organism: Homo sapiens
Source: Enrichr library LINCS L1000 Chem Pert Consensus Sigs
Set type: genes differentially expressed after treatment with a drug or compound
Resource: https://maayanlab.cloud/sigcom-lincs/#/Download

Up-regulated or higher (249):
ABL1, ACKR3, ACSF2, ADAMTS1, ADCY7, ADCY9, ADIRF, ADM, AEBP1, AHNAK, AKAP12, AKR1B1, ALG8, ANXA1, ANXA6, APLP2, AQP3, ARCN1, ARL2, ASPN, ASS1, ATF3, AXL, BASP1, BDH2,
BEX1, BEX3, BLVRA, BST2, BTG1, BTN3A3, C1R, CA11, CAPN2, CASP1, CBR4, CCN2, CCN5, CD70, CD93, CDC7, CDH1, CDKN1C, CEACAM6, CFD, CLCA4, CNTNAP2, COCH, COL11A1, COL4A5,
COL6A2, COL9A2, COLEC12, COMP, CRABP1, CRABP2, CRYAB, CSRP1, CTSV, CXADR, CXCL14, CXCL8, CYB5A, CYP39A1, DCN, DCPS, DDX60, DEGS1, DNAJC1, DNM1, DPEP1, DPYSL3, DSG2, DST, DUSP1,
ECHDC2, ECM1, EIF4G3, EIF5A, EMP2, ENO2, ENPP4, F2R, FABP1, FBLN1, FGF9, FTO, FZD2, GANAB, GAS1, GLRX, GNAS, GOLGA8H, GPATCH8, GPRC5A, GPX1, GPX3, GREM1, HACD3, HLA-B,
HLA-C, HLA-F, HLA-G, HPGD, HSD17B6, HSPA2, HSPB1, ID1, IFI30, IFIT1, IFIT3, IFITM1, IFITM2, IFITM3, IGFBP6, IRS2, JCHAIN, KRT1, KRT15, KRT16, KRT17, KRT18, KRT19, KRT20, KRT5,
KRT6A, KRT6B, KRT7, KRT8, LGALS1, LMCD1, LMNA, LMNB1, LOXL1, LYPD3, MAF, MAOA, MGST2, MMP11, MSH6, MSN, MX1, MXRA8, MYCL, MZB1, NETO2, NIPSNAP1, NMU, NR4A1, NR4A2,
NUCKS1, NVL, OAS1, OLFM4, OLFML2A, P3H2, P4HA1, PAK1, PALLD, PAN2, PBX3, PCGF2, PCYOX1, PDIA3, PDZK1IP1, PHYH, PIGB, PLA2G2A, PLAT, PLEKHB1, PLK2, POU2AF1, PPA2, PPID, PPL,
PPP2R1B, PRDX2, PSAP, PTP4A3, PTTG1, PUF60, PYGL, RAP1GAP, RARRES2, RCAN2, RCN1, REL, RFC5, RHOBTB3, RPS6KA1, RTN4, S100A2, S100A6, S100A7, SCNN1A, SCRIB, SEL1L3, SELENBP1, SELENOP, SEMA3B,
SERPINB5, SERPINE2, SERPINI1, SFXN3, SHMT1, SIDT2, SLC12A8, SLC16A4, SLC1A1, SLC2A3, SLC75A1, SLPI, SNCA, SORBS2, SORD, SOX4, SPARC, SPINK4, SPINT2, SRSF5, STON1, SULT1A2, TACSTD2, TARBP1, TBC1D31,
TCEAL9, TFPI2, TGFA, TGFBR3, TIAM1, TIPARP, TMEM14A, TMEM255A, TMEM45A, TNFAIP8, TNFSF10, TOX, TPSAB1, TRAPPC3, TUBA4A, TUBB6, U2AF1, UCHL1, VGLL4, VRK2, YPEL1, ZFPM2, ZG16, ZNF274

Down-regulated or lower (243):
ABCD3, ACAT2, ACKR1, ACSBG1, ACSL3, ADAM28, ADCY1, ADRM1, AGO2, AKAP11, ANKRD27, ANO1, APOD, AQP4, AQP5, ATG14, ATG3, ATP5PB, ATP6V1G1, AUTS2, BBOF1, BCAT1, BCL2A1, BCL2L1, BCLAF1,
BTBD3, C1QBP, C6, CCT6A, CD48, CEMIP, CEP57, CETN2, CHCHD2, CHIC2, CHODL, CHRNA3, CHST2, CLDN10, CLU, CNOT4, COL15A1, CP, CPD, CPNE3, CSF2RB, CX3CL1, CXCL13, CXCL5, CXCL9,
CYB5R1, CYP3A5, DCHS1, DEPTOR, DKC1, DKK1, DLD, DLK1, DMD, DPH2, DYNLT1, EFHC2, EIF1AX, EIF5, ELL2, ELOVL2, ERBB4, ETNPPL, ETV4, ETV5, F5, FAM86B1, FASN, FGFR3, FTH1,
GAL, GNA11, GPC5, GRB7, HLA-DQA1, HMBOX1, HP, IFRD2, IL2RG, IMP4, IQCK, IRAK1, ISOC1, KCNJ8, KDM7A, KIF1A, LMO4, LPIN1, LRPPRC, LRRC59, LTF, LYZ, MAGEA1, MAGEA12, MAGEA3,
MAGEA4, MAGEA6, MAN1A1, MAP1A, MAP4K3, MAP7, MECOM, MEOX2, MERTK, MET, MGLL, MOXD1, MPP1, MREG, MRPS12, MSMB, MTMR6, MTUS1, MUC16, MUC5B, MYBPC1, MYL2, NARF, NBEA, NDUFAB1,
NMNAT2, NOL11, NOP16, NOSIP, NPAS2, NPL, NPY, NRIP3, OLFM1, ORM1, OXTR, PAEP, PAGE4, PCDH9, PEX11B, PHLDA1, PITPNC1, PLCB1, PLPP3, PLXNA1, POLR1D, POLR2I, PPOX, PROM1, PRRX1,
PSMA2, PSMC6, PSMG2, PWP1, RAB20, RAB40B, RAB5IF, RABGGTB, RAP1GAP2, RB1CC1, RELB, RFTN1, RIMBP2, RIOX2, RNASET2, RRAS2, RTCA, RUVBL1, SAMD4A, SCAND1, SCML1, SCRG1, SDC3, SEC14L1, SEC61G,
SERPINA5, SF3B5, SH3TC1, SHB, SLC12A7, SLC14A1, SLC22A3, SLC22A4, SLN, SMARCA1, SNRPE, SNX7, SOD2, SORL1, SOX9, SPAG1, SPRED2, SPRY1, SPRY2, SPRY4, SQLE, SRM, STATH, STEAP3, STX1A,
SUB1, SUV39H1, TDO2, TENT4A, TESC, TFRC, TGFBR2, TGM2, TIMM17A, TIMM9, TKTL1, TLR2, TM4SF4, TMEM176A, TMEM176B, TMEM231, TMEM70, TNFRSF11B, TOGARAM1, TPD52L1, TPTE, TRAF3, TRH, TRPS1, TUFM,
TWF1, UBQLN2, UPK1B, UPP1, UQCRFS1, UTP18, UXT, VWA1, WASHC5, WASL, WDR12, WIPI1, WTAP, ZC3H15, ZNF211, ZNF432, ZNF586, ZNF593
